Set: TAOK3
Species: Homo sapiens
Database: Harmonizome dataset LINCS L1000 CMAP CRISPR Knockout Consensus Signatures
Description: TAO kinase 3.  (NCBI Entrez Gene Database, 51347)
Link: https://ncbi.nlm.nih.gov/gene/51347
Set type: gene perturbation
Association: gene-gene associations by differential expression of gene A following perturbation of gene B
Measurement: gene expression by L1000 assay

Increased expression (249):
PUF60, CA2, PCNA, GJA1, MAP7, EIF2S3, NVL, RAI14, KLK5, BLTP2, NPIPB3, CRYAB, KLK10, TYRP1, RPS4Y1, COL10A1, KLK8, KLF6, THBS2, GUSBP3, TUBB2A, CX3CR1, WT1, CD36, CHAC1,
KLK7, KLK11, NR4A2, SCGB2A1, SLC12A2, DEGS1, CRABP2, ALDH7A1, IER5, EIF5A, STIP1, CLIC5, KRT14, NSG1, EIF1AY, SPON1, SERPINB5, RRS1, SST, KDM5D, E2F2, HSPA8, SUPV3L1, THY1, IGFBP2,
FGFR1, HMGCS1, NOP56, ZMYM2, PTHLH, CHGB, CTBP2, GREM1, GULP1, KLK6, LSM5, ASS1, BAX, DACH1, CCNB1, RAB11FIP1, AMIGO2, CALML3, SMCO4, MME, CADM1, SPON2, DKK3, SCNN1A, PPP1R16B,
SCGB2A2, TUFT1, RASSF2, DSG1, EGR3, ZNF395, CD200, HSD17B11, IFI27, SUGCT, CALB1, C8orf33, COL11A1, SERPINB2, FLNA, SLC2A1, PDLIM2, S100A7, HAL, CSTA, HOPX, PAPSS2, GSTA1, CASP2, IVNS1ABP,
SCRIB, MAVS, USP9Y, HSPA6, LAMP5, AHNAK, CRCT1, AGTR1, IDH3B, CLTB, GSTT1, NDRG1, TSPAN8, TNNT1, PPP1R15A, LMCD1, ACTB, DNAJA1, FMO1, TOX3, ITGB1BP1, HSP90AB1, TBL1XR1, ETS1, DCLK1,
EZR, MAB21L2, LRRC15, MCL1, CRABP1, CST6, ANTXR1, SIRPA, GRN, LCP1, MAP4K4, GARS1, CTSA, JAG1, FOLR1, PELI1, SCAF4, TFF1, DUSP7, AHNAK2, SIK1, LRRC37A3, FLT3, TPM2, U2AF1,
ORC1, TAGLN, KHDRBS3, INSM1, PPIP5K2, SLC25A6, PPP3CA, RALGPS2, EIF3F, GAB2, EEF1A2, CXADR, ADAMTS5, FABP4, ARPP19, RET, RBM26, EEF1D, CRIP1, DNAJB1, DDX3Y, PODXL, SERPINH1, GTF2H2B, CELSR1,
TMEM230, HBD, GPI, UGT2B17, CLDN7, TPP1, TNFRSF10B, EDN1, HSPA5, CALML5, FUT1, FDPS, PLEKHM1, SCGB1D2, PLA2G4C, RNASE1, MPO, GPM6A, DNAJC7, OSBPL10, IL32, EPS8L1, GUCY2C, CNIH4, WDR26,
ZNF611, C14orf132, PHLDA2, CSNK2A1, CTSG, PDLIM5, PLAAT3, POLR2J4, ACTA2, MKNK2, SCAND1, SLC6A8, PRPF31, DSTN, HCFC1R1, ARHGAP32, FBXW7, DDR2, HSPE1, GALNT14, DSP, FKBP4, ALAS1, DEFB1, PDZK1,
PXDN, MAF, KRT8, DKK2, PEA15, REXO2, NOX4, PDGFD, RGS3, ESRP1, SPRR1B, AREG, UBE2S, CLDN8, RPL10, SEMA6A, EGLN3, GNG4, PLK2, INHBA, GRB7, MPHOSPH8, LRP2, TAC1

Decreased expression (250):
TMT1A, LTF, TXNDC9, CHI3L1, KYNU, CPM, MT1M, C2CD5, PLBD1, MGP, CSGALNACT1, MMP7, KIF20A, CD163, SLA, LYZ, ALDH1A1, SNX10, TGM2, ID1, TNC, MAOA, CCL20, ELK3, SFRP1,
MT1E, RASGRP1, PLAAT4, SUB1, TFPI, PLPP3, FBLN1, MMP9, CD320, CD2, CHI3L2, KCNJ16, DIPK1A, EPS8, EMP3, C3, CDC14B, TBC1D31, TBC1D9, CASP10, AKAP7, TMOD1, GTPBP8, MT1F, RGS1,
ING3, CD38, FZD6, FGFR3, ELN, ABAT, YTHDF1, PLTP, HLA-DPA1, ZBTB16, RXYLT1, PROM1, TMEM255A, SLC26A2, PGGHG, GNAQ, APOBEC3B, APOLD1, TNFAIP8, HAMP, GPRC5A, MT1G, NELL2, AKR1C2, CD74,
UAP1, FUCA1, UBL3, SDC2, PLOD2, TNFAIP3, CRY1, A2M, SERPINA3, OAS1, IQGAP2, ADGRL3, MS4A4A, RAB20, DHDDS, NR2F2, DCPH1, MT1HL1, IL7R, ICAM2, ST6GAL1, GCLC, ADD3, ELOVL5, ATP1B2,
CD48, RERE, MT1H, CDKN1B, POLR2D, SYNM, XAF1, GIMAP5, ORM1, SRGN, MT1X, CD3D, KLF9, LGALS13, CDKN2C, LCN2, CDC42EP4, PPM1H, PARP12, FPR1, TYROBP, GABRP, SLCO2B1, TENM1, SOD2,
SAA4, SEPTIN6, TSPAN7, TBCD, TSPAN13, MET, TMEM231, DLGAP5, NMB, CFI, APOC2, ISG20, IFI44L, WWOX, KIAA0513, ELOVL2, CCL19, KLRB1, STEAP3, CDK17, PTCH1, MANSC1, DYNLL1, POLR2A, EFEMP1,
ANPEP, SRPX, CPVL, LPAR6, TACSTD2, C1QA, LIPT1, ZNF423, CCL4, ABHD2, NQO1, ARFGAP3, NDRG2, LYPLA1, MGLL, NR1D2, CLPX, IL6ST, IL2RG, KRAS, GLG1, YEATS4, OSMR, NMRK1, FKBP11,
GALNT12, ALDH2, CROCCP2, ITGAE, ALDH1A2, AKR1C1, SORBS1, RFC5, ALG5, ZMIZ2, COL6A3, CAPN6, PPM1D, MAN1C1, RAMP1, CD6, IFITM2, PYROXD1, UPF3A, GNG12, GALNT7, HCLS1, PGCKA1, P2RX5, KRR1,
FBXO3, OS9, AQP3, NAMPT, SNAPC5, AHR, ACSL3, MED21, GFAP, LEF1, PDE4A, DCK, BCHE, ETNK1, SHFL, CSRP1, ARHGAP15, DRC9, CXCL8, TMEM38B, LGALS1, SERPINA1, SPAG1, OGFOD3, CYBA,
ABCC3, IFITM1, FAM216A, IL2RB, TGFBR2, SKI, PRKAR2B, TSPYL5, AMPD3, NCKAP1, SNX4, IFI44, SAMSN1, PARM1, ADK, APOBEC3G, SPART, TRH, FOXC1, C1QB, SEC14L2, MPP1, DHRS3, PIK3R1, VSIG4
